Organism: Homo sapiens
Source: Enrichr library LINCS L1000 Chem Pert
Set type: genes differentially expressed after treatment with a drug or compound
Resource: https://clue.io/

Up-regulated or higher (99):
ABCF2, ABHD2, ACO2, ADGRG1, ADH5, AFF3, ANKRD34C, ANXA7, APBA1, APOE, APOOL, ARFIP1, ARHGAP11A, ARID5B, ATF4, ATP6V0A1, AURKA, BCAP29, BEX4, BTBD2, BTF3P11, BUB1, C11orf71, C2orf68, CACNA1I,
CACNG5, CCDC59, CCNB2, CMPK1, COPS7B, COPS8, COPZ2, CYP1A2, CYP2E1, CYP51A1, CYTH1, DKFZP434A062, DSN1, ECPAS, EHD2, ERG, FAH, FBXO21, FGA, FRMPD1, FRZB, GALNT10, GIT2, GPATCH1, GYPA,
HS3ST3A1, IFRD2, IGHM, IKBKB, IL16, IL1R2, INO80B, INPP5B, ITGB4, KAT6B, KAT8, KCNA3, KIAA0319L, LAP3, LGI1, MAB21L1, MAP7D1, MBNL1, MTMR1, NPHP4, NTRK2, OR10J1, OSBPL7, P2RY2, PAGR1,
PATJ, PCM1, PDIA5, PDS5A, PLA2G2E, PPP3R1, PRCP, PRDX1, PTH, RAD50, SMNDC1, TAF4, TIPARP, TRIM13, WIPF2, ZNF821, ZNF83, ZNF862, ZSCAN18, ZSCAN2, ZSCAN5A, ZSWIM1, ZWILCH, ZWINT

Down-regulated or lower (89):
- CNPY2 (canopy FGF signaling regulator 2)
- ITGB5 (integrin subunit beta 5)
- SPAG7 (sperm associated antigen 7)
- TRAM2 (translocation associated membrane protein 2)
- CLDN7 (claudin 7)
- ZZEF1 (zinc finger ZZ-type and EF-hand domain containing 1)
- ITGB6 (integrin subunit beta 6)
- ZSCAN16 (zinc finger and SCAN domain containing 16)
- NSUN5P1 (NSUN5 pseudogene 1)
- ANXA11 (annexin A11)
- CTTN (cortactin)
- ARMC9 (armadillo repeat containing 9)
- ALX3 (ALX homeobox 3)
- XBP1 (X-box binding protein 1)
- GAP43 (growth associated protein 43)
- SH3BP5 (SH3 domain binding protein 5)
- CTDSP1 (CTD small phosphatase 1)
- ERLIN1 (ER lipid raft associated 1)
- H2BC8 (H2B clustered histone 8)
- FDFT1 (farnesyl-diphosphate farnesyltransferase 1)
- CLPX (caseinolytic mitochondrial matrix peptidase chaperone subunit X)
- ZNF839 (zinc finger protein 839)
- ATXN7L1 (ataxin 7 like 1)
- PTK2B (protein tyrosine kinase 2 beta)
- HFE (homeostatic iron regulator)
- AGL (amylo-alpha-1,6-glucosidase and 4-alpha-glucanotransferase)
- WDR26 (WD repeat domain 26)
- CDHR1 (cadherin related family member 1)
- HADHB (hydroxyacyl-CoA dehydrogenase trifunctional multienzyme complex subunit beta)
- LYRM1 (LYR motif containing 1)
- ERAP1 (endoplasmic reticulum aminopeptidase 1)
- GRM4 (glutamate metabotropic receptor 4)
- DCAF8 (DDB1 and CUL4 associated factor 8)
- GGA2 (golgi associated, gamma adaptin ear containing, ARF binding protein 2)
- ADAM17 (ADAM metallopeptidase domain 17)
- ATP2B3 (ATPase plasma membrane Ca2+ transporting 3)
- HNRNPAB (heterogeneous nuclear ribonucleoprotein A/B)
- KPNA6 (karyopherin subunit alpha 6)
- HDLBP (high density lipoprotein binding protein)
- ZNF84 (zinc finger protein 84)
- PEA15 (proliferation and apoptosis adaptor protein 15)
- GYPA (glycophorin A (MNS blood group))
- ZNF93 (zinc finger protein 93)
- ALDOB (aldolase, fructose-bisphosphate B)
- ACSBG1 (acyl-CoA synthetase bubblegum family member 1)
- GOLGA2 (golgin A2)
- ZSCAN12 (zinc finger and SCAN domain containing 12)
- SYK (spleen associated tyrosine kinase)
- KCNJ12 (potassium inwardly rectifying channel subfamily J member 12)
- FZD1 (frizzled class receptor 1)
- FAM149B1 (family with sequence similarity 149 member B1)
- PON1 (paraoxonase 1)
- FAM153A (family with sequence similarity 153 member A)
- POLR1HASP (POLR1H antisense, pseudogene)
- TMEM97 (transmembrane protein 97)
- IGFBP6 (insulin like growth factor binding protein 6)
- SMC1A (structural maintenance of chromosomes 1A)
- POLD4 (DNA polymerase delta 4, accessory subunit)
- SNHG20 (small nucleolar RNA host gene 20)
- TFAP2A (transcription factor AP-2 alpha)
- PIN1 (peptidylprolyl cis/trans isomerase, NIMA-interacting 1)
- ADCY2 (adenylate cyclase 2)
- KIF14 (kinesin family member 14)
- GYG2 (glycogenin 2)
- CLN8 (CLN8 transmembrane ER and ERGIC protein)
- ASIC2 (acid sensing ion channel subunit 2)
- ZPBP (zona pellucida binding protein)
- NALF1 (NALCN channel auxiliary factor 1)
- HSD17B12 (hydroxysteroid 17-beta dehydrogenase 12)
- CARMIL1 (capping protein regulator and myosin 1 linker 1)
- RAC2 (Rac family small GTPase 2)
- ARRB2 (arrestin beta 2)
- CIB2 (calcium and integrin binding family member 2)
- ZNHIT1 (zinc finger HIT-type containing 1)
- AKR1B1 (aldo-keto reductase family 1 member B)
- CDC27 (cell division cycle 27)
- CTDP1 (CTD phosphatase 1)
- ZRSR2 (zinc finger CCCH-type, RNA binding motif and serine/arginine rich 2)
- AMACR (alpha-methylacyl-CoA racemase)
- TGM3 (transglutaminase 3)
- ANKMY1 (ankyrin repeat and MYND domain containing 1)
- ZYX (zyxin)
- APEH (acylaminoacyl-peptide hydrolase)
- ZP2 (zona pellucida glycoprotein 2)
- ATP6V1C1 (ATPase H+ transporting V1 subunit C1)
- DOCK6 (dedicator of cytokinesis 6)
- ATAD2 (ATPase family AAA domain containing 2)
- NUP93 (nucleoporin 93)
- CD24 (CD24 molecule)

Gene set: CPC004 HCC515 6H-betamethasone acetate-10.0
